Organism: Mus musculus (genes given as human orthologs)
Source: ChEA3 benchmark signatures
Content: genes that go down after a single transcription factor is knocked out, knocked down or overexpressed (GEO study)

Genes (182):
AADAC, AADAT, ABCB10, ABCC2, ABCC3, ACKR4, ACYP2, ADA, AGO2, AGRP, ALAS1, ALAS2, AMY1A, ANKRD33B, ARHGEF10, ARPC5, ASNS, ATF6, ATOX1, ATRAID, BCL3, BID, BIK, BPNT1, C6,
CADM4, CD300LD, CDK2AP2, CELA1, CLTA, CMYA5, COMT, CRELD2, CRYGN, CSAD, CXCL1, CYP7B1, CYTH1, DAGLB, DBP, DCT, DCTN3, DGKA, ECHDC2, ELOVL3, EMILIN3, EPHX2, ETFBKMT, FAABTP, FABP2,
FARP1, FBXO2, FEZ1, FGF21, FHL3, FYRD1, GABRB2, GADD45G, GAS5, GDF15, GLO1, GLYCTK, GMPPB, GNAT1, GNMT, GOT1, GPCPD1, GSTA1, GSTA2, GSTA4, GSTM2, GSTM3, GYS2, H2BC27P, HABP4,
HAMP, HPRT1, HSD17B13, HSPA5, HSPH1, HTR5BP, IFRD2, IHH, IL1R1, INHBE, IRAK4, JUNB, KCNK5, KLF2, KMO, LDB3, LHX5, LRRFIP2, LTBP4, MAFB, MAP7D1, MCM10, METTL23, MGMT, MIF4GD,
MLH1, MME, MOXD1, MRPS31, MTMR7, MYO7B, NAT8, NIT1, NME6, NOCT, NPR2, NR1D1, NR1I3, NRG4, NTNG2, OBP2A, OMD, ONECUT1, PARP3, PDCD1, PDE4B, PI4K2A, PIKFYVE, PLEKHB1, PLEKHB2,
PLK3, PPARA, PPM1M, PPP1R10, PTP4A1, PTTG1, PYHIN1, RAPGEF4, RASAL2, RASGRF2, RND3, RSPH9, S100G, SARDH, SDS, SEC13, SEC23B, SEC24D, SEL1L3, SELENBP1, SERPINA12, SERPINE2, SFTPB, SLC15A4, SLC1A2,
SLC25A25, SLC25A51, SLC30A5, SLC30A7, SLC38A2, SLC41A1, SNHG11, SOCS3, SORBS3, SRM, SSTR2, STARD4, STBD1, STEAP4, STIP1, STK25, SUCNR1, SUSD4, SYTL1, TBCEL, TCEA3, TFAP2B, TGDS, THRSP, TIFA,
TMEM121, TNS2, TPMT, TSPAN32, UNC13B, USP2, ZFP30

Experiment: NR1I3 KO MOUSE GSE40120 CREEDSID GENE 3054 DOWN
